Organism: Homo sapiens
Source: Harmonizome dataset LINCS L1000 CMAP CRISPR Knockout Consensus Signatures
Set type: gene perturbation
Association: gene-gene associations by differential expression of gene A following perturbation of gene B
Measurement: gene expression by L1000 assay

Increased expression (250):
HSPB1 LSM5 AQP3 CXCL14 MAP7 GNAS AQP1 DNAJA3 TYRP1 SMC1A RNF167 SLC39A8 SSBP2 ADI1 XPO7 RGS5 RFTN1 SCGB2A2 RNASE2 HAL LIMCH1 SLC47A1 UCP2 ATP5F1E ALDH8A1
KCNJ15 LYZ AKAP8 PNMA2 MEN1 CALML5 MKNK2 YTHDF1 KRT2 SELENOP RHOB ZNF512B ETNPPL SARAF TFPI CADM1 HEY1 KRT10 CXADR FGFR3 LORICRIN PRUNE2 CA2 NEBL HBB
ZNF160 TMEM45A NAV2 LARS1 ADGRG6 MSN STOM DHFR CGA CX3CL1 SLIRP SFTPC BBOX1 KRT1 TNFSF13 CTSC PSMA7 MEIS1 HNRNPH3 ATP5ME MAOB GALNT6 RET KRT5 KBTBD11
PDIA3 FCN3 EMX2 ALCAM LMO3 DCLK1 DMD SLC34A2 PPP2R2B EIF2S3 TRIM29 TPM4 IGSF3 LSM3 DAPK1 SPARC LMO2 AUTS2 EIF4B MAP3K7CL TAF9B UQCRH KARS1 TAC1 COL3A1
ADGRL2 FABP7 TXLNA LIG1 RETREG1 BCAP31 SLITRK5 PRR11 PIN4 PLEK DSC1 FAM120A U2AF1 CYP2B6 GOLGA8H PODXL SNRPE FTO GGCT PKD1P1 MTHFD1 PPP1R11 PIK3C2B HAO2 IL13RA2
PRG2 IARS2 CLCA2 RGS4 MAOA CREB5 C1RL MCAM MYBL2 SEC61G LAPTM4B SNRPG ACTMAP MBOAT2 EXPH5 ASF1B UQCRB TUBB2B CA12 NFIB OXTR SPRR1B KRT14 CDC25B OGFOD1
DKC1 IRX5 SRPRA CALML3 NETO2 DSG1 IMPA2 MRPS16 EDNRB TRMT2B FBP1 CCDC47 ATP5MC2 EDF1 FGF13 TPX2 HMBOX1 MFAP3L ERGIC3 FRY SUCLG2 ADGRF5 NUSAP1 MT1X CYP2A6
BEX1 YWHAB CX3CR1 GNG5 NDUFB4 RNASE3 F13A1 FARP1 ZNF750 SERPINB4 CTSG A2M SPINK2 C9 SF3B3 PLK1 LANCL1 VANGL1 ZNF721 MYL1 ANGPT1 ATP5PD KRT6A SLC17A3 RPN2
TSFM EML4 MPPED2 LAMC1 HDGF MRPL36 WDTC1 GGH BANP VWF KLF11 COX7C DYNLRB1 TRIM9 MAGT1 TOMM20 PCLAF PRKD3 ITPKB CHEK1 HEY2 NFATC3 DENND3 PTPN13 GLYAT
CXCL2 PRSS8 RRM1 GRIA2 COCH BCLAF1 TXN SLC3A1 KLF7 FBXW12 KIF3B ARG1 HSPE1 PCSK1 TPBG SRGN GRHPR UBE2E3 RPL36 PHKA2 ADAMTSL3 CYP1A2 CCDC198 CPS1 P4HB

Decreased expression (249):
ADO, SFRP4, CHAC1, CYP1B1, IGFBP6, EMP1, FIS1, LRRC15, STEAP1, COL5A2, COMP, EGR2, FBLN1, SERPINF1, TSPAN8, CTSK, LCN2, DCN, KRT19, SFRP1, TMEM158, AMDHD2, SLC38A1, NBL1, TP53I3,
PALLD, G0S2, GPRC5A, LEF1, MDK, PDGFRL, BIK, AEBP1, APOD, EIF1AY, ETNK1, NFKBIE, ASPN, IL7R, GCNT3, NAV3, COL16A1, SYNE3, ASNS, TPSAB1, SNAI2, PDGFRA, OGN, NAMPT, PAPSS1,
TYMP, SERPINE2, KDELR3, TMC5, AKAP12, MXRA5, CD9, FXYD3, COG5, SULF1, CXCL8, CTSZ, ATP6V1C1, ELOVL5, CD38, CAPG, CLIC3, TMEM135, IKZF1, INHBA, NT5E, MSMB, ASS1, NFE2L3, SERPINA3,
COL14A1, CXCL13, PIR, SERPINA5, BPGM, PPARG, IL1R2, CAV1, FAM117A, MICAL2, RARRES1, GSDME, TRIB2, AGR2, AKR1C3, ALDH1A2, CAPN1, CCL2, ADAM9, SLC7A11, CHP1, ALDH1A1, RRAS, TNNT1, ENPP1,
ALDH1A3, TIMP3, PLAU, GPX1, COL11A1, NRBF2, REG1A, TCEAL9, CLDN4, TIMM22, KRT81, PNMA1, ADIRF, NUDT11, CCNG2, HEPH, CLGN, COL10A1, ISG20, JCHAIN, TARS1, PTN, CHRDL1, BUD31, PLA2G7,
PTGER4, ROBO1, SSX1, CCL8, SEPTIN10, PJA1, CILP, METRN, WTAP, GFPT2, AOC1, GLUL, PI3, ZNHIT1, RRAGA, VTCN1, ASXL2, MFAP5, ELN, GABRP, PHLDA2, FKBP14, ALDH3A1, ZNF518A, GAS6,
CCR2, H2AC6, SRPK2, OMD, FADS3, CCN5, GTF2B, POLR2D, SH3TC1, COLEC12, SLAMF7, MARCHF8, DGKA, PFKM, ADH1B, CXCL11, CMAS, UBE2L6, KDM5D, GDE1, FST, ITPK1, CEL, TTN, FGL2,
CD177, CLMN, LCK, P4HTM, GALNT12, EVI2A, BCL10, SEMA3C, CDCP1, CITED1, TNFRSF17, COX7A1, GLCE, CRISPLD2, GADD45A, IFI35, TIGAR, RCBTB1, STC2, BCAP29, LYN, GALNT3, GMPR, PLXNB2, GULP1,
GUCA2A, SIRT3, MYRF, RGS10, TVP23B, MYB, TSPAN7, IMPA1, PDCD6, MAGEA3, SPINK1, UAP1, DHRS9, POU2AF1, SIGLEC15, SERINC5, TGFA, UCHL1, EPS8L3, GATA6, C1QTNF3, GCLC, PDCD10, ACSL3, SLC38A6,
TM4SF1, KCTD5, AREG, MUC5B, LTBP2, CSGALNACT1, ATP6V0D1, CLDND1, BIRC3, SAR1B, NAT1, CHST12, EIF4G3, IFT20, SIRPA, CAV2, SLC7A7, KRAS, GAS1, TWF1, BLVRB, IL1R1, SPSB1, ARHGEF18

Gene list: APOBR
apolipoprotein B receptor (NCBI Entrez Gene Database, 55911)
Link: https://ncbi.nlm.nih.gov/gene/55911
